Set: Alzheimer's disease DOID-10652 human GSE36980 sample 519
Species: Homo sapiens
Database: Enrichr library Disease Perturbations from GEO
Study: GSE36980
Set type: genes differentially expressed in disease samples or models against controls
Resource: http://www.ncbi.nlm.nih.gov/geo/

Up-regulated or higher (220):
PRSS40A, LOC388022, HNRNPA3, ADAMTS9, MIR30E, RGS9, SUMO4, HTR2C, LOC100287934, SEPT5-GP1BB, MIR30C1, EFEMP1, ENAM, NBPF10, MIR326, LCE2B, FLJ36840, DEFB124, MIR30C2, ZNF449, PRO2012, TMEM144, MT1F, POLR1HASP, MIR200C,
ADAM28, LCE2D, LOC100130428, GAGE12C, MIR221, PAQR6, MT1JP, C3, KRTAP5-3, REEP3, MIR21, FYB1, ARRDC3, OR56B1, CDR1, TARBP1, S100A12, CD34, GMPR, MOBP, SPP1, SRSF11, GSTM5, ZMAT1, OCLM,
FCAR, PPBP, TXNIP, LOC100131541, POSTN, MIR570HG, KRTAP10-4, DPH6, SRSF5, HLA-DRA, VCAM1, LUC7L3, IL33R, DNM1P46, P2RY13, ALDH1A1, RD3, TMPRSS5, MT2A, APOLD1, TTTY6, OSMR, LY6G5B, ZDHHC11, MIR26B,
MGAM, TMEM51-AS1, ALOX5AP, ANXA1, FAS, OR2L8, LOC100506990, NBPF1, OVGP1, MT1G, SMA4, MPZL2, MT1H, ARHGAP36, HBB, RPE65, MT1E, CYBB, GUSBP1, GALNT15, PCID2, MT1DP, KLRC4-KLRK1, SCIN, SIX3,
SEM1, AQP1, VNN2, GAGE2E, TREML1, MIR193A, MIR186, CCDC121, CD44, HSPB8, FAM106C, VN1R10P, EDN1, NKTR, CST4, OR4F29, MT1X, GPR34, GOLGA8A, HCLS1, LOC441233, GABRQ, ADGRE2, TNC, DND1,
MIR107, NBPF20, MT1L, IRAK3, H3-3B, CNGA3, SNORD64, SNORD26, IGHG1, MIR24-2, MIR23A, GUSBP15, CA5B, CAPS, LAPTM5, SLC14A1, AZGP1, MIR29B2, TLR2, SYNPR, PMP22, S100A8, SNRPA1, FCGR1CP, OCR1,
SNORD114-2, GGTLC2, CNTNAP4, OR2T6, KRTAP10-9, TAS2R19, FAM209B, FCGR2B, MIRLET7I, CD53, KRTAP5-1, GOLGA6L10, SERPINA3, FOLH1, IGHV3-48, LOC442132, SYT10, SV2C, CD38, HBA1, GSTM1, TTN, RND2, MIR516B2, TF,
LOC285847, PIWIL2, LOC100132686, OR52N4, TMEM255A, SMYD1, LRRC39, GUSBP9, KIR3DS1, TAS2R20, MIR34A, FNBP4, MIR33A, MIR211, ITGB3, APBB1IP, COL28A1, ZNF503-AS2, CFAP47, UCMA, NTS, ELOVL7, TAS2R31, TAS2R4, CD163,
DEFB128, SCARNA17, CIRBP, CP, MAMDC2, OR7A5, SLC47A2, FCGR3A, SLC16A9, SDC4, HLA-DRB3, C1orf162, GABRE, MIR218-1, TAS2R5, RBM3, ADORA3, WSB1, ALOX5, KRTAP10-5

Down-regulated or lower (380):
AACS, ABRAXAS1, ACOT7, ACTR3BP2, ACTR3C, AHNAK2, AKAP5, ANGPTL4, ANKRD34B, ANKRD36BP1, ANKRD7, ARL15, ASPDH, ASPHD2, ASS1, B3GAT1, BAIAP2L1, BCL11A, BCO1, BDNF, BGN, BRINP1, BSN, BSPH1, C10orf67,
C14orf119, C15orf61, C1QL2, C1QTNF9, C3orf80, CA1, CABCOCO1, CACNB3, CACNG3, CALN1, CBLN4, CCDC167, CCDC178, CCN3, CDH12, CDK1, CDKL4, CELF3, CEP15, CEP170P1, CEP19, CFHR2, CHRNA4, CHST9, CIB2,
CNIH2, CNTN5, CNTNAP5, COX7B, CPLX1, CPNE9, CRHR2, CRYM, CSNK1G2, CTXN3, CX3CL1, CXCL10, CXCL9, CYP26B1, CYP2C19, DCBLD1, DDN, DIAPH2, DIO2, DLEU1, DLEU2L, DLGAP3, DNAJB5, DNAJC28, DOC2A,
DSP, DUSP14, DUSP19, DUSP4, DUSP6, EFNA3, EGR3, EHD3, ELAVL4, EMX2, ENC1, EPHA4, ETV5, F5, FABP3, FAM153CP, FAM163B, FAM171A2, FAM89B, FBXL21P, FCGBP, FEZF2, FGF11, FN1, FNDC5,
FXYD7, GABRA1, GABRA5, GAS5, GGH, GHR, GLI3, GLP2R, GPR183, GRB14, GRIN2A, GRM2, GRM8, GULP1, H1-2, H2AC7, H2BC12, H2BC14, H3C2, H3C7, H4C12, H4C13, H4C2, H4C3, H4C4,
HCFC1, HCN2, HOPX, HPCA, HS6ST3, HSD17B6, HTR1A, HTR3B, HYCC1, IFTAP, IGSF9B, IL12RB2, IL33, IL36R, ILDR2, IQCJ, KCNB2, KCNG1, KCNG3, KCNH1, KCNJ13, KCNJ6, KCNK1, KCTD4, KGD4,
KIF21B, KL, KLF10, KNSTRN, KRT222, KRTAP19-4, LARGE1, LDB2, LHX2, LINGO1, LINGO2, LINGO3, LIPH, LOC440896, LRFN3, LRRC2, LRRTM1, LUM, LXN, LY96, MAN1A1, MAP4K2, MAS1, MCOLN3, MEIG1,
MET, MIR1-1, MIR1-2, MIR135A2, MIR181A1, MIR9-1HG, MIR9-2HG, MIR95, MIRLET7C, MISO1, MLIP, MSC, MSL3B, MYORG, NACC1, NCALD, NDUFA2, NDUFB10, NDUFB3, NELL1, NEURL1, NEUROD6, NLGN4Y, NMRK1, NOP10,
NPTX1, NPTX2, NPTXR, NR4A2, NR4A3, NSMF, NTNG1, NTSR1, NUAK1, NYAP2, OCLN, OCM2, OGN, OLFM2, OLFML3, OR10A6, OR1L1, OR4C45, OR51A4, OR8B2, OR8J3, ORAI2, OSBPL10, OTUB2, OVOS2P,
OXGR1, PART1, PDE2A, PDGFD, PDSS2, PDYN, PGA3, PGBD5, PID1, PIP5K1C, PITPNM1, PITPNM2, PMCH, PPEF1, PPL, PPP1R16B, PPP1R37, PPP6R1, PRAF2, PRDX4, PRG4, PRKCB, PRKCD, PRKCG, PRO2964,
PRSS3P2, PTHLH, PTPN3, PVALB, PYDC1, RAB15, RAB1C, RAB3B, RASGEF1B, RCVRN, RGS4, RIMBP2, RND1, RNU4-2, RNU5B-1, RORB, RPH3A, RSPO2, RTN4RL1, RTN4RL2, RTP5, S100A10, SATB1, SCARNA12, SCARNA4,
SDR16C5, SEL1L3, SEMA3D, SEMA3E, SERPIND1, SERPINF1, SERTAD4BP, SF3B5, SGPP2, SH3RF2, SHANK3, SLC13A4, SLC29A4, SLC45A4, SLIT3, SMC4, SMYD2, SNORA14A, SNORA22, SNORA24, SNORA28, SNORA5A, SNORA64, SNORA71B, SNORA7B,
SNORD115-10, SNORD115-14, SNORD115-15, SNORD115-2, SNORD115-3, SNORD115-35, SNORD115-37, SNORD115-38, SNORD115-40, SNORD115-44, SNORD116-13, SNORD116-16, SNORD116-18, SNORD116-21, SNORD116-6, SNORD20, SNORD32A, SNORD32B, SNORD34, SNORD36B, SNORD4A, SNORD50B, SNORD60, SNORD63, SNORD68,
SOSTDC1, SOWAHA, SPRED1, SPRY4, SPTBN2, ST6GALNAC5, ST8SIA5, STC1, STRIP2, STYK1, SVBP, SYT13, SYT7, SYTL2, TAAR9, TAFA1, TAS2R43, TESPA1, TET3, TGFBI, THAP2, TIGAR, TLE1, TMEM108, TMEM229B,
TMEM244, TMSB10, TRGV5, TRIM36, TSHZ3, TTC29, TTC41P, TTC6, TTC9B, TTK, TTPAL, TTYH3, TXNDC17, UBE2M, UQCRHL, UTS2B, UXT, VAV3, VEGFA, VIP, VTRNA1-1, VWC2L, WIF1, WIPF3, ZBED8L,
ZBTB18, ZMAT4, ZNF468, ZNF681, ZNF702P
